# K562 SRT1720 HCL 10NM 24H

Organism: Homo sapiens
Source: Enrichr library Sciplex Drug Perturbation Signatures 2025
Set type: genes differentially expressed after treatment with a drug or compound
Resource: https://jaspar.elixir.no/

Up-regulated or higher (498):
AARS1, ABHD5, ACACA, ACER3, ACIN1, ACTG1, ADAM10, ADGRB3, ADH5, AFDN, AFG2A, AFG3L2, AGO3, AHCTF1, AHCYL2, AHSA1, AIFM1, AK1, ANAPC1, ANK1, ANKS1A, ANO10, APOE, AQR, ARFGAP3,
ARHGAP6, ARMC8, ASCC3, ASH2L, ATF6, ATF7IP2, ATP5MF, ATP9B, ATXN2, ATXN2L, AZIN1, BABAM2, BAZ1B, BCL2L13, BET1, BLTP1, BLTP2, BNIP3L, BRCA1, BRI3BP, BRIP1, BRWD3, BTBD9, CA12, CAMK2G,
CARNMT1, CCAR1, CCDC91, CCM2, CCT7, CD151, CD2AP, CD46, CDC123, CDC14A, CDC42BPA, CDC45, CDH12, CDK5RAP2, CDK6, CDKAL1, CDV3, CENPC, CENPF, CEP350, CEP83, CERS6, CFH, CHAF1A, CHD1L,
CHD9, CHEK2, CHST11, CHSY1, CLNS1A, CMSS1, CNST, CNTNAP2, COL18A1, COLGALT2, COX5B, CPED1, CPPED1, CR1L, CSNK2A2, CST3, CTSA, CUX1, DARS2, DAZAP1, DCAF16, DDI2, DDX56, DDX6, DECR1,
DENND4A, DHDDS, DHX36, DIAPH1, DIP2A, DNAAF9, DNM2, DPP3, DTL, DTNBP1, ECD, ECE1, EEF2K, EHBP1, EID1, EIF3H, EIF3I, EIF4B, EIF4G2, EIF4G3, EIF5B, ELOVL6, ELOVL7, ENOSF1, EPB41,
EPS15, ERC1, ESRRA, EVI5, EXOC6, EZR, FAM13A, FAM222B, FBXL20, FBXO42, FGF13, FHIT, FN1, FNBP4, FNDC3B, FOXJ3, FOXK1, GABRG3, GAPDH, GATA1, GDA, GMPS, GNPDA1, GPATCH8, GRAMD1A,
GRB10, GSE1, GTF2I, GTF3C5, GULP1, H2AC6, HAUS2, HBE1, HBG1, HBG2, HDAC4, HECTD1, HELZ, HEPH, HMBOX1, HNRNPA1, HNRNPR, HOOK3, HSP90AB1, HSPA8, IDH1, IGF2R, ILF3, IMMP2L, ITGA2B,
KAT6B, KCNH2, KCNQ5, KDELR1, KEL, KIF20B, KLHL18, KMT2E, KPNA6, KPNB1, LARP1, LDHA, LIFR, LIMD1, LIMK2, LMBR1, LOC112694756, LRCH1, LRCH3, LRIG2, LRP12, LYPLA1, LZIC, MACF1, MAP2K1,
MAP2K5, MAP4, MAP4K3, MAPK1, MAPK8, MAPK9, MARCHF5, MAST2, MBTPS1, MCFD2, MCM10, MDM2, MECOM, MED28, MELK, METAP2, MFSD12, MMS22L, MOSMO, MPG, MRPS21, MSH3, MSI2, MTDH, MTHFR,
MTPN, MTR, MUSK, MYCBP2, MYL12A, MYO18B, N4BP2L2, NAV1, NCAPG2, NCOA1, NDUFS1, NEB, NECTIN2, NEMF, NFATC2IP, NLRP1, NME6, NMT2, NOL10, NR2F2, NR6A1, NRDE2, NSMAF, NSRP1, NT5C2,
NT5C3A, NUDCD3, NUDT3, NUP85, OGFOD1, OLA1, OPHN1, ORAI2, OXNAD1, P2RX1, P4HA1, PAFAH2, PARD3B, PCDH9, PCSK6, PDIA4, PDLIM5, PDSS2, PELP1, PEX26, PFKFB4, PFN1, PGAP6, PHACTR2, PHB2,
PHF14, PHF19, PHF21A, PHIP, PHKA2, PHKB, PIGL, PKM, PKP4, PLCB1, PLEC, PLEKHA5, POLA2, POLE2, POLK, POT1, POTEF, PPIB, PPIL2, PPP3CC, PPP6R2, PRDM2, PRELID2, PRKAR2B, PRKX,
PRPF8, PSEN1, PSMD5, PSPC1, PTER, PTGES2, PTMA, PTP4A2, PTPN1, PTPN4, PTPRA, PTTG1IP, PUS7, QDPR, R3HDM2, RAB10, RAB31, RAB3GAP2, RABGAP1L, RABL6, RACK1, RARS1, RB1CC1, RBFOX2, RBM20,
RBM28, RCSD1, RESF1, RHOQ, RIC1, RIOK3, RIPOR3, RLF, RNASEH1, RNF138, RNF168, RNF215, RNF24, RORA, RPAP2, RPL13A, RPL19, RPL23A, RPL39, RPLP1, RPS3, RPS5, RPS6KB1, RPSA, RRBP1,
RREB1, RSRC2, RUNDC1, SCARB1, SCD, SCMH1, SCN9A, SEC31A, SEC61A1, SELENOS, SENP1, SENP6, SEPTIN6, SERPINA2, SERPINH1, SESN1, SESN2, SET, SFXN5, SIPA1L3, SKA2, SLAIN2, SLC25A12, SLC25A16, SLC25A2,
SLC2A13, SLC35B4, SLC35E1, SLC38A10, SLC44A5, SLC45A4, SLC6A8, SLF2, SMARCC2, SMC3, SMC4, SMIM44, SNRNP70, SNRPD2, SOAT1, SON, SOX6, SPC24, SPG7, SPIRE1, SPPL2B, SPRED2, SQSTM1, SRFBP1, SRPK1,
SSRP1, ST3GAL1, ST6GAL1, STAU1, STX8, STXBP3, STYXL1, SUPT6H, SUSD6, SYCP2L, TANC2, TANK, TAOK3, TASOR2, TBC1D22B, TBC1D23, TBC1D31, TBC1D5, TBCK, TCF20, TCP1, TET1, TET3, TFRC, TGFBR1,
TIPE1, TLK1, TLK2, TLN1, TMCO1, TMED3, TMEM131L, TMEM164, TMEM273, TMOD1, TNFRSF1B, TNPO3, TNRC6A, TOX4, TP53BP2, TPM3, TRA2A, TRAP1, TRAPPC12, TRAPPC9, TRNAU1AP, TRPM7, TSEN2, TTC17, TUT4,
TXNIP, TYW1B, U2SURP, UBAC1, UBAP2, UBE2G2, UBE2K, UBE2M, UBE2N, UBE3C, UBXN2A, UNC13B, UPF3A, URB1, URI1, USP4, USP6NL, UVRAG, VAC14, VIRMA, VPS35L, VPS8, WDR33, WDR43, WEE1,
WSB1, YDJC, YEATS2, YPEL1, ZBTB46, ZC3HC1, ZCCHC7, ZFPM2, ZFYVE28, ZHX3, ZMYND8, ZNF106, ZNF33B, ZNF431, ZNF609, ZNF644, ZNF655, ZNF782, ZNF83, ZNFX1, ZNRF1, ZRANB2, ZYG11A

Down-regulated or lower (500):
MACO1, ASAP1, NAE1, EEIG2, RSF1, PROC, JAK1, IGF2BP2, TOMM20, ERCC8, TRA2B, VASP, ATG10, VDAC2, DIDO1, RYK, DIAPH3, NCOA3, RPLP0, ROCK2, ZEB2, ABHD3, DOCK9, BLM, GATD1,
TPX2, RHEB, FNDC3A, ENSA, PDZD2, USP8, SUPT3H, PPP1CC, NRF1, BCL2L1, SPOP, WWC2, MFGE8, PIK3CB, ANK3, YAF2, PRRC2C, LRBA, PEAK1, RTN4, XPR1, NDUFAB1, TAOK1, ATP2C1, TMSB10,
BTRC, GPBP1, RSRC1, GTF3C2, FAR1, PTPRB, FASN, SOAT2, CHD6, PLIN4, MCM9, EIF1, ARHGAP4, NCALD, TYW1, MARK3, LYRM4, NDC80, SCFD1, SETX, GART, FBXL13, OTUD5, ARHGEF12, STXBP5,
KRT8, CLIP2, PARK7, PPP4R3A, TPM4, TMEM41B, SCFD2, FBXW11, RNF115, USP14, UBXN7, GPC5, SS18, RALGAPA1, SPTBN1, CIP2A, IGF1R, PLCL1, PPP6C, ZNF318, FUBP1, UFD1, AKAP11, ANKFY1, MAN1A2,
MARF1, SFTPA2, ACAP2, FER, RBM10, PDIA3, NR2C2, GOLIM4, RNF114, CPSF1, INTS6L, MAN2C1, RAD51B, SLC7A5, RTF1, GNB1, ACBD6, SFPQ, CRPPA, PKN2, BBX, PRKAA1, TAF1D, HEATR1, ACSL4,
ZDHHC14, RPL36, TNRC18, AEBP2, RALY, GAK, AAGAB, SUGP2, NCAM2, SYNJ2, TMED10, SLC20A2, USP34, SEC24B, HSP90B1, ENO1, GABRE, KLHL22, CDK13, TNPO1, VEPH1, PIAS1, LMLN, PPP1R21, COPG2,
SCAND3, CHD1, SLC2A3, TAF1, GPHN, MDK, RPS19, MAML2, SQLE, NUP58, ZNF445, FAM168A, SMARCD1, EIF6, PSME4, MAPK6, LIMS1, LTN1, VIM, MICAL3, PSMA5, WDR45, RSL1D1, COPA, PTBP2,
MAPKAP1, REV3L, STK38, CLSPN, CENPE, KDM3B, DMXL2, ATP2A2, CCDC57, SMARCC1, NAP1L1, BPTF, MON2, ITCH, PRKCB, PCNX4, ATAD2B, GRB2, SREBF2, DDOST, CCND3, RPS2, NEDD4L, CLIP1, B3GALNT2,
LIN28B, MTA3, PUM2, MRPS18B, ANP32B, SGO2, WWOX, EXOC5, FXR1, F2RL3, UBP1, NCOA7, PARG, IREB2, RPL28, AP2M1, AGAP1, MEF2C, ZNF326, SMCHD1, SSBP2, SSR1, TRMU, SETD5, COG4,
NMU, HIBADH, CHD7, RICTOR, SAMSN1, INTS6, DOP1A, AGL, UTRN, ACVR1, VPS13D, BAZ2A, RHOBTB3, SCAI, TRIM24, CPEB1, ZNF407, NOLC1, HSPA5, MAP1B, ACTN4, CRADD, RNF149, TERF2, CEP152,
MBOAT2, TNKS, SLC25A17, PARN, ICA1, ASH1L, SNX5, FBXW8, EYA3, SEC63, TUG1, COMMD10, SPG11, RAI1, HNRNPC, CALU, PDCD11, ELP6, RPS29, LTBP4, SSBP3, ANTXR2, DDX10, RPS12, SCARB2,
SERPINB9, DLG1, ERC2, MYLIP, OPA3, MAN1A1, SRRM2, ARL15, ESYT2, SMYD3, ADAM17, TPR, ZNF804A, FBXL5, TFDP1, LIAS, SRRM1, ST13, KIF2A, TRMT2B, CLYBL, H3-3B, GRSF1, WIPF2, SUCLG2,
BRAF, TPK1, AP1S2, ABL1, MCCC1, USP15, MRPS27, MYO3B, XKR3, SLC20A1, AKIRIN1, FAF1, IBTK, PTK2, TIAM2, ZC3H3, FYCO1, CFDP1, MPP2, PTK2B, HPCAL1, RNASE3, SBNO1, STIM2, RBBP8,
VKORC1L1, ANXA1, OTUD7B, SLC6A6, CUL5, CSDE1, GOLGA2, MARCHF6, PSMD2, OSBPL9, TGOLN2, LCORL, BAZ2B, THRAP3, HDAC1, LARP4B, BSG, TATDN1, GALK2, CCDC47, RYBP, FRRS1, UBE3A, SLC35F5, MKI67,
DLGAP4, EIF5AL1, YWHAE, DCAF6, USP24, NDUFS4, RCC2, RBM6, TBCA, DNAJC16, ACTR3, TRAPPC8, NACA, ZNF212, SENP7, DPP8, CFLAR, IPO9, KLHL23, NT5DC3, OXCT1, ZNF706, ADGRV1, NUP214, SETD2,
ANLN, CFAP251, POU2F1, NR3C1, FRYL, CALR, UBE2R2, STARD3, FBXO28, IQGAP1, RPS18, GMDS, KIDINS220, ATXN10, LCLAT1, ZFAND3, PHC3, UBE2E1, RERE, HSP90AA1, BLZF1, INO80, NPAT, ENOX2, RPL15,
PRKCA, CDCA5, GFPT1, PPM1H, CALN1, FLNA, CDC73, CSNK1A1, CFAP20DC, RRAS2, CAPZA1, LTBP1, RSBN1L, MND1, NCAPD2, TESK2, BLTP3B, CBL, GANAB, GATAD2B, UQCRH, EEF2, SCAF8, XRCC6, KCTD20,
ANKRD52, RPS8, CHD4, UBE2Z, ATG4B, JUP, CTBP2, LEMD3, CTSC, THADA, SPPL2A, NRAS, NUP107, ZBTB11, HMGCS1, AOPEP, WDR12, CLINT1, CLASRP, TIMP1, SLC30A9, MTRFR, FAM20B, P4HB, PRKCSH,
UBR4, DSTYK, ITFG1, RBM26, SMU1, KTN1, SSH2, SENP5, PTPN12, NUCKS1, HNRNPF, NLN, TEAD1, SPIDR, CUTA, RFX7, AP3B1, CXXC5, SUMF2, SP3, MARCHF7, RPL35, MAP3K3, RFWD3, TFPI,
TMEM87A, HSPG2, MKNK1, EPC1, ALDH1A2, MRPS25, OSBPL6, ZSWIM6, KCTD11, XPO5, TAF2, NIN, BMAL2, CHKA, VCL, RHOA, LRIF1, EIF3D, PPM1E, NSUN6, RPS6, ARIH1, NDFIP1, CNKSR3, FAM171A1
